# PDGFRB knockdown 96h HA1E

Organism: Homo sapiens
Source: Enrichr library L1000 Kinase and GPCR Perturbations
Set type: genes differentially expressed after knockdown, knockout, mutation or overexpression of the named gene
Resource: https://clue.io/

Up-regulated or higher (300):
HTR6, PPIAL4A, IKBKB, CCDC177, FAM182A, NCOR1, PRKAR1B, XRCC3, CLCN1, WIF1, SMR3A, DNAH6, ACOXL, DCAF8, EPS15L1, MAGIX, PRSS53, PYY, PLAAT2, SCLY, ACTL6B, PSMC3, MVB12B, RIMS2, SCGB2A1,
PPP6R1, LOC646934, GDAP1, SH3TC2, SYK, FAM149B1, ZC4H2, HOXA3, MCM3AP, KRTAP4-7, CEP290, SLC4A5, RXRB, TBC1D2B, ZMYM4, TNFRSF10D, ATXN8OS, PPIL2, GPR153, OR10H3, TNFSF18, PPP1R10, TREM1, NUDT7, CDK13,
SART3, TMEM144, VCPIP1, MOGAT2, RNASEL, RHO, ACE, GSTM4, CFAP70, ARPIN, CASP10, DDN, C2CD2L, C10orf95, AHCYL2, TUBGCP2, ANKMY1, CCNK, TRPM2, CSNK2A1, GFRA2, ESRRA, EHMT1, BBC3, CCDC144A,
PLCB3, GJB4, HLCS, PRDM10, IKBKE, TRAPPC6A, MBTPS1, FAS, ATM, PLPBP, ASIC2, SLC28A2, REPS1, MADCAM1, RPUSD2, ZNF613, MC2R, ATF7IP2, APBB3, PHAF1, NAB2, NPPA, KIF5C, ABCB9, PAAF1,
ZNF839, SPTLC3, NAA40, SIGLEC8, RECQL5, RHBDL1, SPATA6L, MED12, HLA-DRB6, TMC6, PGPEP1, ZNF444, NXF1, GABARAPL3, MAPKAP1, PPP5C, FAM204A, SCN3B, MAPRE3, IQCE, LINC01963, RRN3P1, ITPK1, SIPA1L1, USP34,
ZIC4, TMEM39B, BPY2, CAMK2A, IFITM3, PDK3, PXN, CNOT4, TCP1, TSPY1, RERE, TECPR2, MYCNOS, PCDHGB6, NPY4R, LIPE, ZFY, CXCR5, FCHSD2, OSBPL7, GPR12, DOC2A, MGAT3, PRDM5, HIGD1B,
DOCK5, HMX1, TRPV5, FBXO22, HFE, AMELY, UBE3A, GPR157, HS3ST1, CLCN2, CELF3, SLC66A3, DOP1B, GRPR, PTPRU, TRMT2B, DGKQ, FOXP3, CACNA1G, GDAP2, EYA3, CCDC57, AVL9, NOX3, CAPN10,
PRKACG, OR2H1, TMEM59L, CFAP46, CEBPA, NXPH4, SLC2A11, CIITA, HSPA1L, PDGFRA, HTR1E, KIAA0509, DLX4, STX7, USP5, DUSP21, HSD3B1, IFT38, GEMIN8, NOD1, PREPL, SCAND2P, SAMD14, POU6F1, CACNB1,
ZC3H14, ARID3A, MED14, CCDC30, ZNF74, MAP6D1, DRP2, H3C12, MUC1, ICAM5, B3GAT1, BTAF1, CDK5R1, DPP6, NACA, DYRK1B, TAOK2, FTH1, TBKBP1, LOC647070, MAP1A, DAPK2, AKAP17A, PACS1, DMC1,
TAS2R13, FLII, ANP32CP, HOXD12, BTN2A3P, ZNF335, DLGAP1, TREH, THPO, ATP6V1F, KATNIP, MATN3, ILF3, PDAP1, PMS2P2, SLC35A3, GNL3L, TUBGCP4, EDRF1, FAM86B1, TAS2R14, ADAM20, WNT10B, FLJ11292, ABCC10,
ACAD10, KLHL20, NSUN6, IL21, R3HDM1, MAPK4, OBSCN, CA1, ZNF3, NEUROD6, KIF5A, ULBP1, FIG4, FGFR2, HS2ST1, SHANK2, ECE1, SLC5A2, ARHGAP17, DENND3, ZNF224, TBX5, PRPF31, ALDOAP2, ADTRP,
PIGB, MPP2, TNKS, PFN1, ATP2A2, ZNF280B, FAM186A, STIP1, PREX2, BORCS8, DGCR2, KIT, SPACA9, MCF2L, PRMT8, TBX10, AUH, DNM2, CHRND, IL23A, IL12B, EHMT2, GOLGA1, ZNF638, DPF1

Down-regulated or lower (300):
FBXL8, RPN1, RNF40, SCTR, PIGC, TBL3, RUSC2, SFRP5, SS18L2, MRPL49, GNRH2, COL4A1, NECTIN1, TEAD3, MMP17, CDC27, WIPI2, ZNF821, AGFG1, CLASP1, RUNX1, ESRRB, TRGV5, PRR34, MVK,
KLRC4, FLJ20712, TMEM161A, URB2, FAM215A, UCN, AKT3, CCN2, AREG, FOXL1, CCDC93, XAB2, AZGP1P1, SRSF2, ZNF512B, YIPF1, FAM66D, NOP14-AS1, RGS12, SYDE1, TXNDC9, SDHAF1, RIC8A, HABP4, EDN2,
NECAB3, GCKR, ADAMTS3, JRK, HDAC3, FOXN2, YOD1, EVC, KCNK7, SLC12A4, CDKN2B, ACTR10, CCNP, DPY19L1P1, POLR3F, AVPR2, POLR2L, RHEB, RPL30, MTMR3, PDLIM4, SAMD4A, NENF, LMO1, HIVEP3,
TRMT5, PPP4R1, APOBEC3F, LOC440792, QKI, HNMT, TTPA, TRAV8-3, CDC73, ANTKMT, CYP2A7P1, LRRC42, TPT1P8, COA7, ETV2, CDYL, ZFTRAF1, ALOX12B, FSHB, ISG20L2, TRBV10-2, MGST3, MTHFR, RPS6, PDLIM7,
GH2, PNLIPRP1, CRYBB2, NDUFA9, COL19A1, PIK3CG, IL36RN, PRKAB2, NTN3, APOC4, TGFBRAP1, GUCA1B, LIMK1, ASF1B, SIX5, PRO2012, CLPS, APPL2, TADA3, EMC1, MORF4L1, ASMT, H2BC11, ABCB8, MRTFA,
SGCD, BRF1, C1orf35, YTHDC1, IL9, TYMS, EDN3, DRD3, BCKDK, COQ7, MAP3K6, SLIT3, RBP3, TMSB10, ZFP36L1, SNX7, SMAP1, PPARD, IGSF9B, LHB, FAM76A, RHBDD3, ABCB11, DCAF17, TRAK1,
FBXW4P1, CPA1, FUT5, TEDAR, H3-4, INSL6, SDHB, LDLR, PARD3, NUBP2, IBTK, ZNF197, MUL1, AUNIP, RPS27A, ZNF35, NCAPH2, ZNF16, RBL1, C5orf22, MLL4, CSRP1, RAD51, SLCO1B1, MTA2,
MED8, CRIP1, CSN1S1, LMF2, CRY1, RASAL2, PSPN, NEURL1, PPY2P, LILRA5, HES2, ALOXE3, HTR1A, LBX1, TNXB, ARFGAP1, CCDC85B, DNAJA2, BMP10, GPATCH4, IL22RA1, OSBP2, SH3BP2, SPART, EEF1AKMT2,
ADM2, NIN, PPT1, KRT19P2, DDX49, HNF1A, TES, BAP1, CCN1, DDX28, TRBC2, DUX4L8, DR1, VWA7, CDKL5, HEATR3, KIF1C, SPECC1L, ZBP1, KLF12, H2AC4, TMPRSS5, LY6G6E, LENEP, PLA2G2E,
SLC8A1, SLC26A1, LPP, ASIC3, HCRT, PGK2, CLN5, TGM1, PRKY, LYZL6, TCL6, MC3R, OR3A2, HOXD9, SSTR1, SENP5, COQ6, DDI2, GPD2, QRICH1, RIF1, PPP1R13L, JTB, TREX2, ZNF639,
PSMD9, CCIN, GMEB1, MEOX2, TMED7, CHRNA4, AADAC, ANGPT4, SSTR5, THOC5, ARK2N, UBA2, CLPX, KCNK13, HNRNPR, DDX47, ZNF8, BTN2A2, UQCR10, RYBP, UIMC1, RPS3A, CNBP, ABI1, ABCC8,
LRRN2, CPA2, CDK7, TTC23, IST1, NTAQ1, CABP2, TNFRSF21, TAGLN, CENPT, CEMP1, GIPR, GLRA1, PPM1A, COL1A1, CRACDL, ZNF484, ZNF76, CTRB2, TRAIP, SPSB3, CUL2, CREBBP, RPL7, TPI1
